Organism: Homo sapiens
Source: Enrichr library LINCS L1000 Chem Pert
Set type: genes differentially expressed after treatment with a drug or compound
Resource: https://clue.io/

Up-regulated or higher (17):
KRT31, LMX1B, STAT1, SYNRG, BTF3P11, HSPA1L, IL16, CYP1A2, CDH3, CRBN, REEP4, PPFIBP2, IFNGR1, PPIA, CCKAR, NPEPL1, CASP6

Down-regulated or lower (8):
- ADCY2 (adenylate cyclase 2)
- ARFRP1 (ARF related protein 1)
- BCLAF1 (BCL2 associated transcription factor 1)
- CD8B (CD8 subunit beta)
- CEBPE (CCAAT enhancer binding protein epsilon)
- FUT9 (fucosyltransferase 9)
- HCN2 (hyperpolarization activated cyclic nucleotide gated potassium and sodium channel 2)
- SH3BP5 (SH3 domain binding protein 5)

Gene list: CPC014 HT29 6H-BRD-K24859147-10.0
